Gene set: BRD-A58767537_afatinib_BT20_3_h_3.33_um
Species: Homo sapiens
Database: Harmonizome dataset LINCS L1000 CMAP Signatures of Differentially Expressed Genes for Small Molecules
Set type: small molecule perturbation
Association: gene-small molecule associations by differential expression of gene following small molecule perturbation
Measurement: gene expression by L1000 assay

Increased expression (7):
- 1060P11.3
- CD163 (CD163 molecule)
- DEPP1 (DEPP autophagy regulator 1)
- GPX3 (glutathione peroxidase 3)
- HPGD (15-hydroxyprostaglandin dehydrogenase)
- MMP3 (matrix metallopeptidase 3)
- POLG2 (DNA polymerase gamma 2, accessory subunit)

Decreased expression (30):
ALDH1A3 GPRC5A MME FAS EPHA2 MYC AZGP1 IGFBP3 FABP5 ID4 FOSB PER2 SNAP25 PHLDA1 DUSP4 EGR3 DHRS2 IER3 PHLDA2 ZFP36 SELENBP1 TMSB15A LIF SERPINB5 FGF13
GPM6B RCAN1 JAG1 BTG2 NEFH
